Organism: Homo sapiens
Source: Harmonizome dataset LINCS L1000 CMAP Signatures of Differentially Expressed Genes for Small Molecules
Set type: small molecule perturbation
Association: gene-small molecule associations by differential expression of gene following small molecule perturbation
Measurement: gene expression by L1000 assay

Increased expression (40):
- PIK3R1 (phosphoinositide-3-kinase regulatory subunit 1)
- C7 (complement C7)
- FUT4 (fucosyltransferase 4)
- PROM1 (prominin 1)
- EPN2 (epsin 2)
- CCN1 (cellular communication network factor 1)
- BEX1 (brain expressed X-linked 1)
- MYBPC1 (myosin binding protein C1)
- EGR1 (early growth response 1)
- LTF (lactotransferrin)
- S100A9 (S100 calcium binding protein A9)
- EGR2 (early growth response 2)
- HSPB8 (heat shock protein family B (small) member 8)
- FHL1 (four and a half LIM domains 1)
- CSTA (cystatin A)
- TFF3 (trefoil factor 3)
- DDX3X (DEAD-box helicase 3 X-linked)
- GEM (GTP binding protein overexpressed in skeletal muscle)
- AREG (amphiregulin)
- LUM (lumican)
- SGK1 (serum/glucocorticoid regulated kinase 1)
- LYZ (lysozyme)
- XIST (X inactive specific transcript)
- CLDN18 (claudin 18)
- TCF7L2 (transcription factor 7 like 2)
- MAOB (monoamine oxidase B)
- ALOX5AP (arachidonate 5-lipoxygenase activating protein)
- HBEGF (heparin binding EGF like growth factor)
- MLPH (melanophilin)
- SERPINA3 (serpin family A member 3)
- CXCL1 (C-X-C motif chemokine ligand 1)
- ADO (2-aminoethanethiol dioxygenase)
- HSPH1 (heat shock protein family H (Hsp110) member 1)
- SPRY2 (sprouty RTK signaling antagonist 2)
- SPP1 (secreted phosphoprotein 1)
- PDGFRA (platelet derived growth factor receptor alpha)
- PDLIM3 (PDZ and LIM domain 3)
- MAFF (MAF bZIP transcription factor F)
- DES (desmin)
- CST3 (cystatin C)

Decreased expression (32):
- 1060P11.3
- AHNAK2 (AHNAK nucleoprotein 2)
- ALDOA (aldolase, fructose-bisphosphate A)
- CADM1 (cell adhesion molecule 1)
- CAV1 (caveolin 1)
- CDC20 (cell division cycle 20)
- CDH1 (cadherin 1)
- CLIC3 (CLIC family member 3)
- DDX3Y (DEAD-box helicase 3 Y-linked)
- EIF1AY (eukaryotic translation initiation factor 1A Y-linked)
- FST (follistatin)
- GPX3 (glutathione peroxidase 3)
- HILPDA (hypoxia inducible lipid droplet associated)
- IFITM1 (interferon induced transmembrane protein 1)
- IGHM (immunoglobulin heavy constant mu)
- IGKV1-5 (immunoglobulin kappa variable 1-5)
- IGKV4-1 (immunoglobulin kappa variable 4-1)
- IMPA2 (inositol monophosphatase 2)
- ITGB1BP1 (integrin subunit beta 1 binding protein 1)
- JUP (junction plakoglobin)
- KDM5D (lysine demethylase 5D)
- MAL (mal, T cell differentiation protein (MAL blood group))
- NR1H2 (nuclear receptor subfamily 1 group H member 2)
- PLAGL1 (PLAG1 like zinc finger 1)
- PRAME (PRAME nuclear receptor transcriptional regulator)
- PRKCI (protein kinase C iota)
- RPS4Y1 (ribosomal protein S4 Y-linked 1)
- SCD (stearoyl-CoA desaturase)
- STAT1 (signal transducer and activator of transcription 1)
- TGFBI (transforming growth factor beta induced)
- TUBB3 (tubulin beta 3 class III)
- UGCG (UDP-glucose ceramide glucosyltransferase)

Gene list: BRD-K29983336_rondual-kinase-inhibitor_HCC515_24_h_10_um
